Organism: Homo sapiens
Source: Enrichr library LINCS L1000 Chem Pert
Set type: genes differentially expressed after treatment with a drug or compound
Resource: https://clue.io/

Up-regulated or higher (29):
- ABCB6 (ATP binding cassette subfamily B member 6 (LAN blood group))
- ACTB (actin beta)
- ADK (adenosine kinase)
- ALDOC (aldolase, fructose-bisphosphate C)
- BABAM2 (BRISC and BRCA1 A complex member 2)
- BAG4 (BAG cochaperone 4)
- BIRC5 (baculoviral IAP repeat containing 5)
- CD3G (CD3 gamma subunit of T-cell receptor complex)
- CDKN1C (cyclin dependent kinase inhibitor 1C)
- CES2 (carboxylesterase 2)
- CTTN (cortactin)
- DPYD (dihydropyrimidine dehydrogenase)
- EHD1 (EH domain containing 1)
- EPB41L2 (erythrocyte membrane protein band 4.1 like 2)
- ERG28 (ergosterol biosynthesis 28 homolog)
- ETF1 (eukaryotic translation termination factor 1)
- FN1 (fibronectin 1)
- GAPVD1 (GTPase activating protein and VPS9 domains 1)
- HADHA (hydroxyacyl-CoA dehydrogenase trifunctional multienzyme complex subunit alpha)
- IFNA2 (interferon alpha 2)
- NR0B2 (nuclear receptor subfamily 0 group B member 2)
- PSMC6 (proteasome 26S subunit, ATPase 6)
- SMC1A (structural maintenance of chromosomes 1A)
- SOX11 (SRY-box transcription factor 11)
- TP53BP1 (tumor protein p53 binding protein 1)
- VIPAS39 (VPS33B interacting protein, apical-basolateral polarity regulator, spe-39 homolog)
- WNT7A (Wnt family member 7A)
- WSB2 (WD repeat and SOCS box containing 2)
- XBP1 (X-box binding protein 1)

Down-regulated or lower (28):
- ABHD6 (abhydrolase domain containing 6, acylglycerol lipase)
- ADAM17 (ADAM metallopeptidase domain 17)
- APOC4 (apolipoprotein C4)
- AURKA (aurora kinase A)
- CCL5 (C-C motif chemokine ligand 5)
- CDC42EP2 (CDC42 effector protein 2)
- EGFR (epidermal growth factor receptor)
- EHBP1 (EH domain binding protein 1)
- EHMT1 (euchromatic histone lysine methyltransferase 1)
- FSD1 (fibronectin type III and SPRY domain containing 1)
- FTSJ1 (FtsJ RNA 2'-O-methyltransferase 1)
- GALE (UDP-galactose-4-epimerase)
- GDPD5 (glycerophosphodiester phosphodiesterase domain containing 5)
- GMFB (glia maturation factor beta)
- GRM2 (glutamate metabotropic receptor 2)
- HAUS7 (HAUS augmin like complex subunit 7)
- HDGFL3 (HDGF like 3)
- HMBS (hydroxymethylbilane synthase)
- HSPG2 (heparan sulfate proteoglycan 2)
- IDUA (alpha-L-iduronidase)
- NPHP4 (nephrocystin 4)
- NRIP3 (nuclear receptor interacting protein 3)
- PHKG2 (phosphorylase kinase catalytic subunit gamma 2)
- SLC27A3 (solute carrier family 27 member 3)
- TACC2 (transforming acidic coiled-coil containing protein 2)
- TOP2A (DNA topoisomerase II alpha)
- WASHC3 (WASH complex subunit 3)
- ZNF821 (zinc finger protein 821)

Set: CPC005 A375 6H-metergoline-10.0
